Gene set: CPD002 MCF7 6H-nifuroxazide-10.0
Species: Homo sapiens
Database: Enrichr library LINCS L1000 Chem Pert
Set type: genes differentially expressed after treatment with a drug or compound
Resource: https://clue.io/

Up-regulated or higher (36):
AASS, ALOX5AP, ALPK1, AMZ2, B3GALT1, BTF3P11, CEP76, CHD7, CYP1A2, DCAF11, EPHB2, ERLIN1, GPR137, HADHA, HFE, HNF4G, IGF2BP2, IL12A, INVS, IRS4, KRT5, LAMB4, MAPKAPK5, NPAS1, NPR2,
NR0B1, NR0B2, NRIP2, NRIP3, NTRK2, OPRM1, PLXDC1, RFX1, SLC26A1, TCTA, ZNF10

Down-regulated or lower (23):
ABCA5 ABCA6 ABHD4 ANGEL2 BHMT2 CASP10 CCNC CDIP1 CDK5R1 COPE CTSE EFCAB11 EPAS1 GAR1 HMOX1 IPO9 KCNK7 MBOAT7 MELK NRIP1 PIMREG PLEKHJ1 RAB3GAP2
